Organism: Homo sapiens
Source: Harmonizome dataset LINCS L1000 CMAP Signatures of Differentially Expressed Genes for Small Molecules
Set type: small molecule perturbation
Association: gene-small molecule associations by differential expression of gene following small molecule perturbation
Measurement: gene expression by L1000 assay

Increased expression (25):
- 1060P11.3
- ABCB6 (ATP binding cassette subfamily B member 6 (LAN blood group))
- ABHD4 (abhydrolase domain containing 4, N-acyl phospholipase B)
- ADM (adrenomedullin)
- AKR1B10 (aldo-keto reductase family 1 member B10)
- AKR1C1 (aldo-keto reductase family 1 member C1)
- AKR1C2 (aldo-keto reductase family 1 member C2)
- CAV1 (caveolin 1)
- CAV2 (caveolin 2)
- DDIT4 (DNA damage inducible transcript 4)
- DNAJB1 (DnaJ heat shock protein family (Hsp40) member B1)
- FOSL1 (FOS like 1, AP-1 transcription factor subunit)
- GCLC (glutamate-cysteine ligase catalytic subunit)
- GPX2 (glutathione peroxidase 2)
- HMOX1 (heme oxygenase 1)
- HSPA1A (heat shock protein family A (Hsp70) member 1A)
- HSPA6 (heat shock protein family A (Hsp70) member 6)
- IGLL1 (immunoglobulin lambda like polypeptide 1)
- LMO4 (LIM domain only 4)
- NR0B1 (nuclear receptor subfamily 0 group B member 1)
- PDE4D (phosphodiesterase 4D)
- PKP1 (plakophilin 1)
- SLC7A11 (solute carrier family 7 member 11)
- TGFBI (transforming growth factor beta induced)
- WNT5A (Wnt family member 5A)

Decreased expression (18):
- BAMBI (BMP and activin membrane bound inhibitor)
- CTSH (cathepsin H)
- DEPTOR (DEP domain containing MTOR interacting protein)
- EPB41L4B (erythrocyte membrane protein band 4.1 like 4B)
- ESR1 (estrogen receptor 1)
- GALNT6 (polypeptide N-acetylgalactosaminyltransferase 6)
- GATA3 (GATA binding protein 3)
- IL33 (interleukin 33)
- MARCKSL1 (MARCKS like 1)
- MLPH (melanophilin)
- NFIB (nuclear factor I B)
- NREP (neuronal regeneration related protein)
- POSTN (periostin)
- RARRES1 (retinoic acid receptor responder 1)
- SOX4 (SRY-box transcription factor 4)
- TMC5 (transmembrane channel like 5)
- TMEM164 (transmembrane protein 164)
- VCAN (versican)

Gene list: BRD-K05396879_15-delta prostaglandin J2_MCF7_6.0_h_10.0_um
